Organism: Mus musculus
Source: Enrichr library RNAseq Automatic GEO Signatures Mouse
Set type: genes differentially expressed between conditions of a GEO RNA-seq study

Up-regulated or higher (250):
6430548M08Rik A2m Acan Acsl5 Acvr1c Adam8 Adamts18 Adgrf4 Adgrl3 Adra1a Agmat Agtpbp1 Ahnak2 Ampd3 Ank2 Ank3 Ano4 Anxa2 Anxa5 Ap1s1 Apba1 Aqp1 Arhgap36 Arhgap40 Arhgef12
Arhgef15 Arrb1 Asic4 Atosb Atp2c2 Batf3 Bbx BC022687 Best3 Bgn Bod1l C1qtnf1 Cacna2d2 Cadm3 Calca Caln1 Card14 Ccn4 Ccn5 Cd1d1 Cdyl2 Cemip2 Cflar Chsy3 Cited2
Clasp1 Clec18a Cmip Col18a1 Col27a1 Col4a5 Col5a3 Col6a1 Col6a2 Crebbp Crhr1 Crhr2 Ctxnd1 Cym D130043K22Rik D630023F18Rik Dach2 Dcx Ddi2 Dgkb Dhrs1 Diras2 Dpy19l3 Dpysl2 Drd1
Emp3 Entpd7 Epcam Fam135b Fam161a Fhod3 Fras1 Gadd45a Gcnt1 Gfap Gfra1 Gja3 Gldn Glis1 Gm10295 Gm14137 Gm4034 Gm7389 Gnptab Gpr83 Grb2 Hipk2 Hmgcll1 Hs3st6 Ifi202b
Igfbp6 Igfn1 Ighg1 Ighg2b Ighg2c Ighm Ighv1-75 Igkc Igkv3-4 Igkv6-13 Igkv8-28 Il15ra Il17re Itga5 Itgav Itih3 Jak1 Jchain Jsrp1 Kank2 Kcnip3 Kcnj10 Kcnk3 Kcnma1 Kndc1
Lars2 Lemd1 LHFP Lipg Liph Lpgat1 Lpin2 Lrp8 Lrrc17 Man1a Map2 Map4k5 Marchf8 Matcap2 Mcub Megf11 Mfsd12 Micall1 Mims2 Mllt3 Mmd Mmp19 Ms4a15 Ncam1 Ndc1
Necab3 Nefh Ngf Notum Npas2 Nudt11 Ociad2 Odaph Oit3 Oxt P4ha3 Parp3 Pcolce2 Pde2a Pde4b Pde6a Pde6b Penk Pgm5 Phex Phka2 Pik3cd Pik3r1 Pkp3 Plat
Plxna1 Plxna2 Podxl2 Ppargc1a Ppl Ppp4r4 Prlhr Prlr Ptpn5 Tns1 Rala Rassf8 Rbfox2 Rcan2 Ret Rgs17 Ripor2 Rmc1 Rnf183 Rnh1 Rprm Rxfp3 S100a10 S100a4 S100a6
Scn5a Sdc1 Sdcbp2 Sdk2 Sec11c Sec24c Sel1l3 Sema3a Sema3e Serpina9 Serpinb8 Sgcz Sh2d5 Sik3 Slc14a1 Slc23a3 Slc6a5 Slc7a4 Smyd4 Snx12 Sorcs1 Sox9 Spata31d1e Sprr1a Srp54a
Srpx2 St8sia2 Stac2 Stk3 Ston2 Sulf1 Sv2c Syne2 Syt6 Tac2 Tead4 Thsd7b Tll1 Tmc6 Tmem117 Tmsb10 Tpst1 Trim2 Tunar Twf1 Txnrd3 Wnt2 Wnt7b Xpr1 Zmynd8

Down-regulated or lower (250):
Clec2l Rabl6 Crocc Ubb-ps Rps14 Abcc8 Echdc2 Lypd1 Prkcd Pcsk1n Pop5 Ppp1r1b Mtln Runx2 Ctxn1 Carinh Itm2c Trip10 Rpl15-ps3 Cyp26b1 Jade2 Ly6h B3gat1 Gng7 Fuz
Smoc2 Fstl4 Plekhh3 Mlf2 Mlip Pam16l Rph3a Sebox Plk5 Pcp4 Sorcs2 Gm5814 Cckbr Gatb Sidt1 Egfem1 Coq2 Gm5898 Mast1 Clasrp Pxdc1 Cck Uba52rt Fam98c Sap30l
Fis1 Gm11225 Dynll1 Cystm1 Cpne6 Kcnk9 Fndc4 Mthfd1l Tmem132a Garem2 Rasgrf1 Pcdh20 Trim24 Hba-a2 Begain Bcan Ppp1r13b Etv4 Lratd2 Foxo1 Mroh7 Edil3 Tpm3-rs7 Nhp2 Calb1
Gm20458 Psrc1 Gm5822 Selenow Sema5b Mettl8 Bex1 Zfp428 Tlnrd1 Pmm1 Robo3 Adcy1 Slit1 Hdac5 Faim2 Npr1 Prr18 Tprkb Rnasek Fam193b Gpr37 Abhd8 Ackr3 Ahi1 Dscam
Macrod1 Eif4h Pgrmc1 Obsl1 Acbd4 Ccl27a Slc16a2 Tnip2 Ajap1 Ldhb Ca11 Prelid3a Kcnip2 Akap12 Pter Klf15 Snrpb Fam163b Ddrgk1 Gm15042 H2ac19 Thbs3 Galns Cacng3 Gm12918
H2aj Olig1 Itga8 Nbeal2 Anp32b Nwd2 Grin1 Pdzrn4 Shisa7 Tesk1 Ddit4 Gm15039 Epop Ptgr1 Iscu Porcn Fat4 Hes7 Ctdsp2 Frzb Trpc6 Pcbp4 Mospd3 Tmcc3 Pknox2
Coro1a C1ql3 Rnf187 Gm13394 Slc38a6 Pea15a Vwa3a Abhd17a Akt2 Wbp2 Sh3gl3 Pnma8b Ngef Rasip1 Cabp1 Tsen34 Qdpr Tnrc6c Mpp2 Arrdc2 Fam43a Pdyn Itpr1 Cc2d2a Tnxb
Mcee Chpf Ryr1 Pianp Igsf8 Cemip GM26602 Dlk2 Adamtsl5 Cd83 Gdf1 Efnb3 Extl1 Mepce Gm4149 Kcnh4 Yif1b Prrt1 Crebzf Ralgapa2 Gm8797 Trp53i11 GM10717 Srl Tmem38a
Tspan18 Mgat5b Adra1d 1700001O22Rik Npcd BC030499 Boc Vipr1 Grip2 Fbxl15 Haus4 Phgdh Dpm1 Gm20683 Foxo6 Per3 Marcksl1 GM17535 Igsf1 Flywch1 Ca4 Smo Atg13 Ptms Fam174a
Tob2 Btg3 Igfbp4 BC049715 Cdh24 Irf2bpl Bex2 Zfp365 Tmsb4x Ypel3 Calcoco1 Dohh Cyp7b1 Hbb-bs Spag5 1810010H24Rik Arhgap21 Mast3 Vegfc Banf1 Kcnj9 Agap2 Gm10409 Tmem160 Ltk

Gene set: Modifies Accessibility Landscape Oe GSE82014 3
Study: GSE82014
